Organism: Rattus norvegicus
Source: Enrichr library TG GATES 2020
Set type: genes differentially expressed in rat or human cells and tissues after a compound
Resource: https://toxico.nibiohn.go.jp/english/

Genes (122):
- Tmt1b (thiol methyltransferase 1B)
- Slc17a3 (solute carrier family 17 member 3)
- Dyrk2 (dual specificity tyrosine phosphorylation regulated kinase 2)
- Dynlt3 (dynein light chain Tctex-type 3)
- RT1-Ba (RT1 class II, locus Ba)
- Tfrc (transferrin receptor)
- Ildr2 (immunoglobulin-like domain containing receptor 2)
- Scd (stearoyl-CoA desaturase)
- Ca1 (carbonic anhydrase 1)
- Ca3 (carbonic anhydrase 3)
- Mab21l3 (mab-21 like 3)
- LOC102550824
- Sds (serine dehydratase)
- Spring1 (SREBF pathway regulator in golgi 1)
- Klf9 (KLF transcription factor 9)
- Cebpb (CCAAT/enhancer binding protein beta)
- Fxyd2 (FXYD domain-containing ion transport regulator 2)
- Mical2 (microtubule associated monooxygenase, calponin and LIM domain containing 2)
- Pklr (pyruvate kinase L/R)
- Arhgef3 (Rho guanine nucleotide exchange factor 3)
- Akr1b7 (aldo-keto reductase family 1, member B7)
- Gpt (glutamic--pyruvic transaminase)
- Hsd17b2 (hydroxysteroid (17-beta) dehydrogenase 2)
- Jund (JunD proto-oncogene, AP-1 transcription factor subunit)
- Mterf2 (mitochondrial transcription termination factor 2)
- Nrg1 (neuregulin 1)
- Rt1-ec2 (RT1 class Ib, locus EC2)
- Aif1 (allograft inflammatory factor 1)
- Gstm3 (glutathione S-transferase mu 3)
- Edem1 (ER degradation enhancing alpha-mannosidase like protein 1)
- Acaca (acetyl-CoA carboxylase alpha)
- Mcm10 (minichromosome maintenance 10 replication initiation factor)
- Zfp367 (zinc finger protein 367)
- Gstt3 (glutathione S-transferase, theta 3)
- Elapor1 (endosome-lysosome associated apoptosis and autophagy regulator 1)
- Ncald (neurocalcin delta)
- Aldh1a1 (aldehyde dehydrogenase 1 family, member A1)
- Gbp2 (guanylate binding protein 2)
- Unc5cl (unc-5 family C-terminal like)
- Traf6 (TNF receptor associated factor 6)
- Lrp5 (LDL receptor related protein 5)
- Cavin3 (caveolae associated protein 3)
- Mtmr7 (myotubularin related protein 7)
- Fbxl17l1 (F-box and leucine-rich repeat protein 17 like 1)
- Paip1 (poly(A) binding protein interacting protein 1)
- Foxo3 (forkhead box O3)
- Plbd1 (phospholipase B domain containing 1)
- Zwint (ZW10 interacting kinetochore protein)
- Tagln (transgelin)
- Foxh1 (forkhead box H1)
- Crem (cAMP responsive element modulator)
- Chmp4c (charged multivesicular body protein 4C)
- Fzd1 (frizzled class receptor 1)
- Slc38a2 (solute carrier family 38, member 2)
- Anxa3 (annexin A3)
- Sephs2 (selenophosphate synthetase 2)
- Bcl2l1 (Bcl2-like 1)
- Pira2 (paired-Ig-like receptor A2)
- Tnfsf13 (TNF superfamily member 13)
- Scaf1 (SR-related CTD-associated factor 1)
- Sh3bp5 (SH3-domain binding protein 5)
- Slc8a1 (solute carrier family 8 member A1)
- Hivep1 (HIVEP zinc finger 1)
- Cds2 (CDP-diacylglycerol synthase 2)
- Npas2 (neuronal PAS domain protein 2)
- Cped1 (cadherin-like and PC-esterase domain containing 1)
- Gsta3 (glutathione S-transferase alpha 3)
- Msmo1 (methylsterol monooxygenase 1)
- Mup4l1 (major urinary protein 4 like 1)
- Nceh1 (neutral cholesterol ester hydrolase 1)
- Obp3 (alpha-2u globulin PGCL4)
- R3hdm2 (R3H domain containing 2)
- RT1-CE5 (RT1 class I, locus CE5)
- Fbxw7 (F-box and WD repeat domain containing 7)
- Noct (nocturnin)
- Tent5c (terminal nucleotidyltransferase 5C)
- Irf2bp2 (interferon regulatory factor 2 binding protein 2)
- Adgre1 (adhesion G protein-coupled receptor E1)
- Fan1 (FANCD2 and FANCI associated nuclease 1)
- Thoc5 (THO complex subunit 5)
- LOC100911030
- Slc16a13 (solute carrier family 16, member 13)
- Psmd14 (proteasome 26S subunit, non-ATPase 14)
- Coq10b (coenzyme Q10B)
- Zfp189 (zinc finger protein 189)
- Fcgr3a (Fc gamma receptor 3A)
- Cdc50b (cell division cycle 50 P4-ATPase accessory subunit B)
- Tmem252 (transmembrane protein 252)
- Isg20 (interferon stimulated exonuclease gene 20)
- Ahsp (alpha hemoglobin stabilizing protein)
- Cyp4v3 (cytochrome P450, family 4, subfamily v, polypeptide 3)
- Ssx2ip (SSX family member 2 interacting protein)
- Pla2g2d (phospholipase A2, group IID)
- Fabp5 (fatty acid binding protein 5)
- Fabp2 (fatty acid binding protein 2)
- Isyna1 (inositol-3-phosphate synthase 1)
- Got1 (glutamic-oxaloacetic transaminase 1)
- Rassf4 (Ras association domain family member 4)
- Sult2b1 (sulfotransferase family 2B member 1)
- Neurl3 (neuralized E3 ubiquitin protein ligase 3)
- Slc25a32 (solute carrier family 25 member 32)
- RT1-Db1 (RT1 class II, locus Db1)
- Insig1 (insulin induced gene 1)
- Pptc7 (protein phosphatase targeting COQ7)
- Ctps2 (CTP synthase 2)
- Plscr1 (phospholipid scramblase 1)
- Slc46a1 (solute carrier family 46 member 1)
- Rab30 (RAB30, member RAS oncogene family)
- Dtnb (dystrobrevin, beta)
- Tat (tyrosine aminotransferase)
- Bcl6b (BCL6B, transcription repressor)
- Srd5a1 (steroid 5 alpha-reductase 1)
- Omd (osteomodulin)
- Ncapg2 (non-SMC condensin II complex, subunit G2)
- Ephx1 (epoxide hydrolase 1)
- Rhpn2 (rhophilin, Rho GTPase binding protein 2)
- Prlr (prolactin receptor)
- Rrs1-ps9 (ribosome biogenesis regulator 1 homolog, pseudogene 9)
- Akr7a3 (aldo-keto reductase family 7 member A3)
- Il33 (interleukin 33)
- MUP8
- Adh4 (alcohol dehydrogenase 4 (class II), pi polypeptide)

Gene set: 24hr buthionine sulfoximine
